# LJP007 HEPG2 24H-NVP-BGT226-0.37

Organism: Homo sapiens
Source: Enrichr library LINCS L1000 Chem Pert
Set type: genes differentially expressed after treatment with a drug or compound
Resource: https://clue.io/

Up-regulated or higher (81):
DCN, TM4SF1, NOS3, DUSP6, ITGA10, AKR1B10, TNFRSF10B, SPATA20, LRP10, ITGA6, NRCAM, CD55, SULT1C2, RNMT, ERBB3, GLRX, GCNT3, AKR1C3, MYH11, ATP1A1, SFRP4, PRAME, PERP, DAB2, MYLK,
APOD, RHOF, CST3, LPIN1, SQSTM1, INPP1, PRNP, STX1A, RAP1GAP, TTR, CFH, TFF1, SPTBN1, PLA1A, PCDH9, CCL5, CIDEB, LTBP3, FOXO4, ITGB5, MGP, ALDOB, TBC1D4, TM4SF4, TATDN2,
ALDH1A1, GOLGB1, CYP4F3, AKR1C2, SRPX, FGFR3, UGT2B28, DUSP22, KYNU, MAPK13, LETMD1, SOX9, BDH1, CES1, TSPAN4, TWF2, MTUS1, TGFBR2, MEIS1, PDLIM5, PTGIS, AKR1C1, SLC67A1, CCNB1IP1, SULT1A1,
COL18A1, MTA1, TFPI, LY6E, MVP, F5

Down-regulated or lower (101):
GALNT3, SKP2, CDC6, CKS2, SLC39A8, IFIT1, RETREG1, POLE2, CEP55, THAP11, LBR, LMNB1, EIF5A, TIMM8B, ANOS1, NEK2, PCLAF, CDC20, CCNE2, CETN2, H2AX, ADI1, H2BC8, RFC3, WNT5A,
PPP1R3C, ALDH7A1, CCNB2, PLK1, LSM5, TUBB4B, KIF20A, CHEK2, CXCL8, TK1, MLF1, HMGB2, SLN, CDC25A, HELLS, P3H2, CFAP20, GINS2, DSCC1, DUT, CENPU, SPA17, SERPINA1, MCAM, KLK10,
MYBL2, PTTG1, TPX2, DTL, NETO2, QKI, BIRC5, RRM2, TUBB3, GINS1, EREG, HSPA2, NAT1, STMN1, TRIP13, EMP2, SMAD1, F3, S100A8, TUBB, ZWINT, UBE2C, GLIPR1, FHL1, HSDL2,
MAD2L1, H2AZ2, HMGCS1, RMI1, FEN1, TFPI2, MB, THBS1, ASF1B, RACGAP1, DNMT3B, PGAM1, GPM6B, CST6, LEFTY1, TOP2A, SHCBP1, CDK1, CCNA2, HMGB3, TMEM158, TXNDC9, MCM10, DNAJC9, ALOX5,
BARD1
